# TAAR8 knockdown 96h HEPG2

Organism: Homo sapiens
Source: Enrichr library L1000 Kinase and GPCR Perturbations
Set type: genes differentially expressed after knockdown, knockout, mutation or overexpression of the named gene
Resource: https://clue.io/

Up-regulated or higher (300):
PRKAG2, OR52A1, TESPA1, ZNF682, DIAPH3, ZNF839, ATAD2B, GRIN2A, POLD2, ZNF287, CYP2D6, NABP1, ENG, ASTN2, MAGEB3, AHCYL2, PPP2R5D, CBL, ZFY, DNTTIP2, LRRC37A4P, LAS1L, MYL4, SH2D3C, TIAM2,
ASMTL-AS1, CDY1, DNAH7, ABCA5, CAMK1G, TRIM52, RPS2P45, FCF1, HTR1B, PDPR, GOLGA6A, RBM10, MYO5A, GALR2, ZNF208, DRD3, ADAMTS20, SIDT1, RBMS2, USP27X, WDR48, RALGAPA1, APAF1, PKD2L2, KRT4,
RAB28, ATP2B3, RSPH6A, FOXE3, NRIP2, USP46, OSBPL7, RBMY2FP, CEP112, BAG3, RAD52, RPUSD2, ZNF770, MCF2L2, GFRA3, IFT70A, DLGAP2, PLA2R1, HHIPL2, FOXI1, DLGAP1, KXD1, NMBR, NAA40, HSD17B6,
LOC100507164, OR7E87P, THAP3, GRIN2B, GNRH1, EXOSC2, RTF2, NOX3, CLCA3P, KCND3, LYRM9, GRM3, CLEC4M, TBXA2R, RBBP9, LOC100130331, MAPKAPK5-AS1, NR2C1, EFNA5, BANP, LMAN1L, NUP155, TCF12, UNC5C, MATR3,
TEX14, ALDH1A2, SUSD5, FAM135A, PPEF2, KCNK15, SORCS3, ZC3H14, BET1, HRK, TMEM156, GIT2, MSMB, CDK16, KIAA0753, FLT4, NCAM2, LRP2BP, CSE1L, AGPAT4, HNRNPA3P1, ERCC4, C2orf68, NEU3, BNIP2,
GPR85, TOX4, FAM204A, SRGAP3, HRC, THRA, EN2, RUNX1, PLCH1, CEP290, RFX1, TTTY15, KRTAP4-7, BBS9, IL5RA, L3MBTL1, ADAM3A, ANKRD26, AFF3, TMEM267, IFT54, ZDHHC11, TTC4, NCKIPSD, THAP12,
LOC100505960, TRAF3IP3, DKFZP434C153, GNL3L, CYSLTR1, PRMT8, KIZ, FHL5, MTNR1B, SUGP1, ATF7IP, SPATA31F2P, ARL15, NPY2R, ZSCAN12, RPH3A, INHA, CA1, PKN2, AK1, ZNF334, SLC6A7, YEATS2, TRPC5, BABAM1,
LOC100131298, BCL2, MN1, ATP4A, CCDC93, ADGB, CYP2U1, FDXR, RASGRP2, VAMP5, HSD3B2, MS4A2, ARHGEF15, NUP133, MED31, EXOG, CPEB3, PHAF1, RARS2, BFAR, RANBP10, TXLNG, CDK3, NRF1, IL7,
KLF8, HECW1, TNFSF18, WDR7, LCMT2, LANCL1, HNRNPC, CREB5, TNNI3, FTL, PI4K2A, DGKB, GAB1, F2RL2, CSRP2, TAS2R14, DDX27, LPAR4, TEX12, ROGDI, RAPSN, ITCH, HDGFL3, MRPS18C, SCN9A,
TEX28, YTHDC1, FARP2, HOXA6, RSF1, BBS7, EDC3, RPL17, COL6A3, ADTRP, GPR27, DESI1, PRO2964, SPTB, ZNF415, PPP4R4, TH, PCDHGA3, STXBP1, GPX5, SLC22A8, CHRND, KCNA1, ACOT11, PTPN22,
PHC3, ZNF355P, CNR2, MAU2, TTC12, FUT8, CTTN, PDE12, KIAA0319, DOP1B, KRAS, PLCL2, VENTXP1, CROCC, PCDHGA1, EDRF1, IFNA8, HERC4, TNFRSF9, LCOR, FLJ21369, DOT1L, ROS1, MED14, KCNV2,
AGBL3, TNNI3K, SRSF8, NPY6RP, SUPT16H, CLEC16A, KLHDC2, PTPN21, USP1, FKBP1A, COL4A4, CCDC177, RBFOX1, SULF1, L2HGDH, CNOT4, DRICH1, LOC100093698, CACNA2D3, SYCP1, TRIM5, EPHA3, SEPTIN7, MOCS2, SLC4A10

Down-regulated or lower (300):
KCNC2, DOLPP1, SLCO2B1, SPHK2, RPS15A, HCN2, OR7A17, BMP6, ZWINT, THEM6, RPL23A, OR3A2, FN1, SSNA1, FAM89B, HSPG2, SH3GLB2, HIC1, ITSN2, THTPA, IL17RC, ZFHX2, EPCAM, DELE1, RPL7A,
RPS23, CHRM5, CLDN17, PKP3, DLG4, LRP8, CHRD, CD58, PROS1, FUZ, LOC100129648, TAF6, TRMT9B, CMKLR1, ZBTB5, NPTXR, TNFRSF21, HIF1A, TOLLIP, RABGGTA, ECE1, MYO5C, RABIF, PLD2, MEPE,
CHST8, MYOD1, DLX6, CCL22, TMEM50A, HFE, MRTFA, TMEM184C, PPARD, CRYAA, UTP18, ATG4B, KRT83, ZSWIM8, UNC119, DNAJC4, CFAP410, NCAPG2, ZNF443, ECE2, PHLDB1, CYTH3, MIIP, SCGN, NUMB,
PLXNB3, GALNS, TPCN1, ACSL1, BLTP2, RRBP1, LILRB4, TAOK2, CAPN7, SGPL1, RTEL1, HOXC5, PKD1L1-AS1, ASPA, BICDL1, TBX3, KLF17P1, CRELD1, RETREG3, PAH, CLTB, RPL32, CTSV, NAGLU, ITGB5,
IRX4, PPARG, PNPLA2, NPM1, CETN1, FOLR2, OR1A1, PTPN12, KCNK7, TP63, LYPLA2P1, FZD4, RPS12, CD14, AQP6, BET1L, CRYBA2, RPS24, RNF13, SDHB, AOC4P, PIK3C2B, R3HDM1, POLR1G, MYCNOS,
VPS54, MTHFD1, PCNP, GNAS, MAPK11, ADAM5, COMMD9, PVR, DCAF11, E2F1, DYRK1B, FAM8A1, PIK3R2, ENTR1, ZNF358, ASAP1-IT1, TGFBRAP1, PRKAG1, CD6, GFM1, GRN, BRF1, LOC100507630, ATMIN, CRYBB2P1,
CPSF1, DNASE1L1, INSM1, GAPDH, SHBG, NDUFA2, METAP1, OSBPL10, MAGEB4, IKZF4, INPP5K, PPP5C, P3H1, DSP, RPLP0, CHRNE, RCE1, RPS18, TBCC, APBB1, ESS2, GOSR1, GCNT2, MAZ, DLEU1,
SH3GLB1, PYHIN1, AP5S1, PPP1R14B, SDK2, KRT8, PCDHGB5, EFCAB11, DOK3, C14ORF56, IQSEC1, VDR, PGAP6, SLC7A6, JRK, PUF60, SFI1, TRIB1, ZFTA, WAC, PIERCE1, KCNH4, USP29, WDR62, CLN3,
TTLL3, HMGXB3, LRRC8E, HTR1F, ZDHHC8BP, NCSTN, FCMR, ADNP, KRT10, ZCCHC14, KANK1, PGM5, FRS3, SLC37A4, PSPN, RPS15, EIF4EBP2, E2F8, TMEM126B, HROB, SAA3P, TBX5, GRIP2, IGLL1, SLC19A2,
RNF8, PLEKHM2, DOHH, NALF2, ANXA13, LILRB5, HMGA1, ERVMER34-1, GRK2, CAMKK2, EXOC7, TVP23B, ATP13A2, RNFT1, CES1P1, ARVCF, HTR6, DSG1, RPS10, SET, USP6, TJP2, IL1RAPL2, ACBD4, IKBKG,
DAG1, SLC6A6, TLE5, ALS2CL, CRBN, TBL1Y, ENTPD2, MVP, STXBP2, PLAAT2, KLRG1, RPL41, TUSC2, GHR, TUBA1C, ASIC4, PRRC2A, PSD, FOXL1, DUX1, RPS13, TMBIM1, HAND2, NOP2, RECQL5,
N4BP2L1, FAM3A, SCARB1, USP6NL, GFRA2, ARID1A, LINC00312, TSFM, PSEN2, PMS2P4, OR3A3, RERGL, RFPL1, MTDH, EEF1A1, MGMT, SEMA3B, CUX1, CCNF, CHST12, SAP30L, MMP25, ABCC8, ESD, TRIM15
